# CPC017 SKB 24H-iodophenpropit dihydrobromide-10.0

Organism: Homo sapiens
Source: Enrichr library LINCS L1000 Chem Pert
Set type: genes differentially expressed after treatment with a drug or compound
Resource: https://clue.io/

Up-regulated or higher (85):
- ADO (2-aminoethanethiol dioxygenase)
- ADORA3 (adenosine A3 receptor)
- ADRB2 (adrenoceptor beta 2)
- AGRN (agrin)
- AP3S2 (adaptor related protein complex 3 subunit sigma 2)
- APEH (acylaminoacyl-peptide hydrolase)
- API5 (apoptosis inhibitor 5)
- ARFGAP1 (ARF GTPase activating protein 1)
- ARHGAP28 (Rho GTPase activating protein 28)
- ART3 (ADP-ribosyltransferase 3 (inactive))
- ASMTL (acetylserotonin O-methyltransferase like)
- ATP2C1 (ATPase secretory pathway Ca2+ transporting 1)
- BNC2 (basonuclin zinc finger protein 2)
- BTBD7 (BTB domain containing 7)
- C1orf56 (chromosome 1 open reading frame 56)
- CA14 (carbonic anhydrase 14)
- CAPN3 (calpain 3)
- CCHCR1 (coiled-coil alpha-helical rod protein 1)
- CDK6 (cyclin dependent kinase 6)
- CHIC2 (cysteine rich hydrophobic domain 2)
- COL19A1 (collagen type XIX alpha 1 chain)
- CRHR2 (corticotropin releasing hormone receptor 2)
- CTSS (cathepsin S)
- CYP3A43 (cytochrome P450 family 3 subfamily A member 43)
- CYP3A7 (cytochrome P450 family 3 subfamily A member 7)
- DECR2 (2,4-dienoyl-CoA reductase 2)
- DEFB1 (defensin beta 1)
- DNAH9 (dynein axonemal heavy chain 9)
- DNAJC9 (DnaJ heat shock protein family (Hsp40) member C9)
- EAPP (E2F associated phosphoprotein)
- EIF4E (eukaryotic translation initiation factor 4E)
- ERBB3 (erb-b2 receptor tyrosine kinase 3)
- ERC2 (ELKS/RAB6-interacting/CAST family member 2)
- ETHE1 (ETHE1 persulfide dioxygenase)
- GIT2 (GIT ArfGAP 2)
- GNL3L (G protein nucleolar 3 like)
- H3C11 (H3 clustered histone 11)
- HHLA1 (HHLA1 neighbor of OC90)
- IFT122 (intraflagellar transport 122)
- IGFBP1 (insulin like growth factor binding protein 1)
- IL17RB (interleukin 17 receptor B)
- INHBE (inhibin subunit beta E)
- KCNK1 (potassium two pore domain channel subfamily K member 1)
- LAMB4 (laminin subunit beta 4)
- NQO2 (N-ribosyldihydronicotinamide:quinone dehydrogenase 2)
- NUCB2 (nucleobindin 2)
- NUDT9 (nudix hydrolase 9)
- PLP1 (proteolipid protein 1)
- PLS3 (plastin 3)
- PLSCR2 (phospholipid scramblase 2)
- PLSCR4 (phospholipid scramblase 4)
- PLXDC1 (plexin domain containing 1)
- PLXNA1 (plexin A1)
- PLXNB1 (plexin B1)
- PODXL (podocalyxin like)
- POLR2J (RNA polymerase II subunit J)
- POLR3F (RNA polymerase III subunit F)
- PPP1R14B (protein phosphatase 1 regulatory inhibitor subunit 14B)
- PPP2R5B (protein phosphatase 2 regulatory subunit B'beta)
- PRSS23 (serine protease 23)
- PRX (periaxin)
- RFX1 (regulatory factor X1)
- RIMS2 (regulating synaptic membrane exocytosis 2)
- RNASEH2A (ribonuclease H2 subunit A)
- RPL31 (ribosomal protein L31)
- RREB1 (ras responsive element binding protein 1)
- SERPINB13 (serpin family B member 13)
- SFI1 (SFI1 centrin binding protein)
- SFN (stratifin)
- SLC22A1 (solute carrier family 22 member 1)
- SLC29A1 (solute carrier family 29 member 1 (Augustine blood group))
- SLC30A10 (solute carrier family 30 member 10)
- SLC38A6 (solute carrier family 38 member 6)
- SLC38A7 (solute carrier family 38 member 7)
- SNAPC3 (small nuclear RNA activating complex polypeptide 3)
- SOD2 (superoxide dismutase 2)
- SPINK2 (serine peptidase inhibitor Kazal type 2)
- SPPL2B (signal peptide peptidase like 2B)
- SQLE (squalene epoxidase)
- SRC (SRC proto-oncogene, non-receptor tyrosine kinase)
- SRGN (serglycin)
- SRPK3 (SRSF protein kinase 3)
- UTP25 (UTP25 small subunit processome component)
- VCAM1 (vascular cell adhesion molecule 1)
- ZNF862 (zinc finger protein 862)

Down-regulated or lower (130):
- ABCG1 (ATP binding cassette subfamily G member 1)
- ACADL (acyl-CoA dehydrogenase long chain)
- ACTG1 (actin gamma 1)
- ACTL8 (actin like 8)
- ADAM5 (ADAM metallopeptidase domain 5 (pseudogene))
- ADCY2 (adenylate cyclase 2)
- ADCY9 (adenylate cyclase 9)
- AFM (afamin)
- ALOX5AP (arachidonate 5-lipoxygenase activating protein)
- ANXA7 (annexin A7)
- APMAP (adipocyte plasma membrane associated protein)
- APOA1 (apolipoprotein A1)
- APOOL (apolipoprotein O like)
- AQP7 (aquaporin 7)
- ARID4B (AT-rich interaction domain 4B)
- ARPC4 (actin related protein 2/3 complex subunit 4)
- ASB8 (ankyrin repeat and SOCS box containing 8)
- ASIC2 (acid sensing ion channel subunit 2)
- ATF4 (activating transcription factor 4)
- ATG3 (autophagy related 3)
- ATG9A (autophagy related 9A)
- ATP2B1 (ATPase plasma membrane Ca2+ transporting 1)
- ATP6V0A1 (ATPase H+ transporting V0 subunit a1)
- ATP9A (ATPase phospholipid transporting 9A)
- AVEN (apoptosis and caspase activation inhibitor)
- B4GALT1 (beta-1,4-galactosyltransferase 1)
- B9D2 (B9 domain containing 2)
- BCL6 (BCL6 transcription repressor)
- BLVRA (biliverdin reductase A)
- BRD4 (bromodomain containing 4)
- C6orf62 (chromosome 6 open reading frame 62)
- CACNB1 (calcium voltage-gated channel auxiliary subunit beta 1)
- CCDC25 (coiled-coil domain containing 25)
- CCHCR1 (coiled-coil alpha-helical rod protein 1)
- CCL5 (C-C motif chemokine ligand 5)
- CCT8L2 (chaperonin containing TCP1 subunit 8 like 2)
- CDC14A (cell division cycle 14A)
- CDC14B (cell division cycle 14B)
- CDC42EP4 (CDC42 effector protein 4)
- CDV3 (CDV3 homolog)
- CHD8 (chromodomain helicase DNA binding protein 8)
- CHP2 (calcineurin like EF-hand protein 2)
- CIRBP (cold inducible RNA binding protein)
- CLCNKB (chloride voltage-gated channel Kb)
- CNOT8 (CCR4-NOT transcription complex subunit 8)
- COPS8 (COP9 signalosome subunit 8)
- CORO1A (coronin 1A)
- CPS1 (carbamoyl-phosphate synthase 1)
- CPS1-IT1 (CPS1 intronic transcript 1)
- CREB3L1 (cAMP responsive element binding protein 3 like 1)
- CTSE (cathepsin E)
- CYP51A1 (cytochrome P450 family 51 subfamily A member 1)
- DAPK2 (death associated protein kinase 2)
- DCAF11 (DDB1 and CUL4 associated factor 11)
- DDX19A (DEAD-box helicase 19A)
- DECR1 (2,4-dienoyl-CoA reductase 1)
- DGCR6L (DiGeorge syndrome critical region gene 6 like)
- DHRS7 (dehydrogenase/reductase 7)
- DLEC1 (DLEC1 cilia and flagella associated protein)
- DMWD (DM1 locus, WD repeat containing)
- DOCK6 (dedicator of cytokinesis 6)
- DPT (dermatopontin)
- DRD1 (dopamine receptor D1)
- DUSP4 (dual specificity phosphatase 4)
- DYRK1B (dual specificity tyrosine phosphorylation regulated kinase 1B)
- EHMT1 (euchromatic histone lysine methyltransferase 1)
- ENPP1 (ectonucleotide pyrophosphatase/phosphodiesterase 1)
- EPOR (erythropoietin receptor)
- ERG (ETS transcription factor ERG)
- ESR1 (estrogen receptor 1)
- FBRS (fibrosin)
- FFAR2 (free fatty acid receptor 2)
- FMO2 (flavin containing dimethylaniline monoxygenase 2)
- FSTL3 (follistatin like 3)
- FZD6 (frizzled class receptor 6)
- GATA4 (GATA binding protein 4)
- GRM5 (glutamate metabotropic receptor 5)
- H2AC11 (H2A clustered histone 11)
- H2BC8 (H2B clustered histone 8)
- HAO1 (hydroxyacid oxidase 1)
- HDC (histidine decarboxylase)
- HLA-DRA (major histocompatibility complex, class II, DR alpha)
- HMGCR (3-hydroxy-3-methylglutaryl-CoA reductase)
- HMGCS1 (3-hydroxy-3-methylglutaryl-CoA synthase 1)
- IFI44L (interferon induced protein 44 like)
- IGF2R (insulin like growth factor 2 receptor)
- INPP1 (inositol polyphosphate-1-phosphatase)
- ITGB4 (integrin subunit beta 4)
- KAT8 (lysine acetyltransferase 8)
- KIR3DL1 (killer cell immunoglobulin like receptor, three Ig domains and long cytoplasmic tail 1)
- KRT31 (keratin 31)
- KRT5 (keratin 5)
- LSR (lipolysis stimulated lipoprotein receptor)
- MAPKAPK5 (MAPK activated protein kinase 5)
- MAPKBP1 (mitogen-activated protein kinase binding protein 1)
- MRPL24 (mitochondrial ribosomal protein L24)
- MTCL1 (microtubule crosslinking factor 1)
- NPAS1 (neuronal PAS domain protein 1)
- NPR2 (natriuretic peptide receptor 2)
- NR0B1 (nuclear receptor subfamily 0 group B member 1)
- NR0B2 (nuclear receptor subfamily 0 group B member 2)
- NR2F6 (nuclear receptor subfamily 2 group F member 6)
- NTRK2 (neurotrophic receptor tyrosine kinase 2)
- OPLAH (5-oxoprolinase, ATP-hydrolysing)
- PGRMC1 (progesterone receptor membrane component 1)
- PIN1 (peptidylprolyl cis/trans isomerase, NIMA-interacting 1)
- PYGL (glycogen phosphorylase L)
- RARB (retinoic acid receptor beta)
- RBM15B (RNA binding motif protein 15B)
- RENBP (renin binding protein)
- RETREG2 (reticulophagy regulator family member 2)
- REX1BD (required for excision 1-B domain containing)
- RRP12 (ribosomal RNA processing 12 homolog)
- RTCB (RNA 2',3'-cyclic phosphate and 5'-OH ligase)
- SLC14A2 (solute carrier family 14 member 2)
- SSBP2 (single stranded DNA binding protein 2)
- STK38 (serine/threonine kinase 38)
- TM4SF1 (transmembrane 4 L six family member 1)
- TMEM230 (transmembrane protein 230)
- UFM1 (ubiquitin fold modifier 1)
- VPS72 (vacuolar protein sorting 72 homolog)
- WASHC4 (WASH complex subunit 4)
- WDR83OS (WD repeat domain 83 opposite strand)
- XPNPEP2 (X-prolyl aminopeptidase 2)
- ZNF148 (zinc finger protein 148)
- ZNF274 (zinc finger protein 274)
- ZNF586 (zinc finger protein 586)
- ZNF783 (zinc finger protein 783)
- ZNHIT2 (zinc finger HIT-type containing 2)
- ZNHIT6 (zinc finger HIT-type containing 6)
